CPC012 NPC 24H-BRD-K61776140-10.0
Homo sapiens, Enrichr library LINCS L1000 Chem Pert

Set type: genes differentially expressed after treatment with a drug or compound
Resource: https://clue.io/

Up-regulated or higher (146):
- PLXDC1 (plexin domain containing 1)
- KCNF1 (potassium voltage-gated channel modifier subfamily F member 1)
- CD40 (CD40 molecule)
- SPINK2 (serine peptidase inhibitor Kazal type 2)
- POLR2K (RNA polymerase II, I and III subunit K)
- SLC3A2 (solute carrier family 3 member 2)
- NRXN2 (neurexin 2)
- PLS3 (plastin 3)
- MBNL1 (muscleblind like splicing regulator 1)
- SLC30A10 (solute carrier family 30 member 10)
- SQLE (squalene epoxidase)
- SLC29A1 (solute carrier family 29 member 1 (Augustine blood group))
- GCFC2 (GC-rich sequence DNA-binding factor 2)
- IPPK (inositol-pentakisphosphate 2-kinase)
- RRP8 (ribosomal RNA processing 8)
- SLC27A3 (solute carrier family 27 member 3)
- TCF12 (transcription factor 12)
- CDHR1 (cadherin related family member 1)
- PRX (periaxin)
- SSTR3 (somatostatin receptor 3)
- PKLR (pyruvate kinase L/R)
- RNASEH2A (ribonuclease H2 subunit A)
- RFPL2 (ret finger protein like 2)
- NCR3 (natural cytotoxicity triggering receptor 3)
- NUDT9 (nudix hydrolase 9)
- GNL3L (G protein nucleolar 3 like)
- KRT8P12 (keratin 8 pseudogene 12)
- SRPK3 (SRSF protein kinase 3)
- RREB1 (ras responsive element binding protein 1)
- COL19A1 (collagen type XIX alpha 1 chain)
- POU3F2 (POU class 3 homeobox 2)
- LEPR (leptin receptor)
- PLOD2 (procollagen-lysine,2-oxoglutarate 5-dioxygenase 2)
- BTF3P11 (basic transcription factor 3 pseudogene 11)
- CPED1 (cadherin like and PC-esterase domain containing 1)
- RPL18 (ribosomal protein L18)
- SPPL2B (signal peptide peptidase like 2B)
- RFX1 (regulatory factor X1)
- PODXL (podocalyxin like)
- CYP51A1 (cytochrome P450 family 51 subfamily A member 1)
- GUF1 (GTP binding elongation factor GUF1)
- TFCP2 (transcription factor CP2)
- SERPINB13 (serpin family B member 13)
- RBMS1 (RNA binding motif single stranded interacting protein 1)
- PMAIP1 (phorbol-12-myristate-13-acetate-induced protein 1)
- SLC17A2 (solute carrier family 17 member 2)
- SASH3 (SAM and SH3 domain containing 3)
- RPA1 (replication protein A1)
- NEU2 (neuraminidase 2)
- CBLL1 (Cbl proto-oncogene like 1)
- CRELD1 (CRELD disulfide isomerase 1)
- IL16 (interleukin 16)
- MLNR (motilin receptor)
- PLVAP (plasmalemma vesicle associated protein)
- ADK (adenosine kinase)
- KLHL27 (kelch like family member 27)
- MAP2K2 (mitogen-activated protein kinase kinase 2)
- PVR (PVR cell adhesion molecule)
- ERLIN1 (ER lipid raft associated 1)
- JAK3 (Janus kinase 3)
- PPARG (peroxisome proliferator activated receptor gamma)
- C5 (complement C5)
- CREB1 (cAMP responsive element binding protein 1)
- TAOK2 (TAO kinase 2)
- MAIP1 (matrix AAA peptidase interacting protein 1)
- PTK2B (protein tyrosine kinase 2 beta)
- DMWD (DM1 locus, WD repeat containing)
- TNFRSF11B (TNF receptor superfamily member 11b)
- SLC38A7 (solute carrier family 38 member 7)
- IL6ST (interleukin 6 cytokine family signal transducer)
- POP5 (POP5 ribonuclease P/MRP subunit)
- PVALB (parvalbumin)
- SOD2 (superoxide dismutase 2)
- REEP4 (receptor accessory protein 4)
- RIMS2 (regulating synaptic membrane exocytosis 2)
- ADH5 (alcohol dehydrogenase 5 (class III), chi polypeptide)
- POLR2J (RNA polymerase II subunit J)
- SPN (sialophorin)
- VCAM1 (vascular cell adhesion molecule 1)
- SERPINB3 (serpin family B member 3)
- SLC38A6 (solute carrier family 38 member 6)
- SLC14A2 (solute carrier family 14 member 2)
- MVB12B (multivesicular body subunit 12B)
- ASGR1 (asialoglycoprotein receptor 1)
- THAP11 (THAP domain containing 11)
- ALDOB (aldolase, fructose-bisphosphate B)
- KRT5 (keratin 5)
- HSPA1L (heat shock protein family A (Hsp70) member 1 like)
- ITPK1 (inositol-tetrakisphosphate 1-kinase)
- PLXNA1 (plexin A1)
- VEGFA (vascular endothelial growth factor A)
- WNT7A (Wnt family member 7A)
- SLC22A1 (solute carrier family 22 member 1)
- CTF1 (cardiotrophin 1)
- MAP2K3 (mitogen-activated protein kinase kinase 3)
- SRCAP (Snf2 related CREBBP activator protein)
- ATG3 (autophagy related 3)
- WSB2 (WD repeat and SOCS box containing 2)
- ATP6V0E1 (ATPase H+ transporting V0 subunit e1)
- RNMT (RNA guanine-7 methyltransferase)
- PRAF2 (PRA1 domain family member 2)
- TRIM13 (tripartite motif containing 13)
- MEIS3P1 (Meis homeobox 3 pseudogene 1)
- KCNMA1 (potassium calcium-activated channel subfamily M alpha 1)
- ERC2 (ELKS/RAB6-interacting/CAST family member 2)
- SIKE1 (suppressor of IKBKE 1)
- ADAM10 (ADAM metallopeptidase domain 10)
- SRGN (serglycin)
- IFNGR1 (interferon gamma receptor 1)
- CHGA (chromogranin A)
- NUDT21 (nudix hydrolase 21)
- ASRGL1 (asparaginase and isoaspartyl peptidase 1)
- RPL31 (ribosomal protein L31)
- PLP1 (proteolipid protein 1)
- ITGBL1 (integrin subunit beta like 1)
- NPEPL1 (aminopeptidase like 1)
- XK (X-linked Kx blood group antigen, Kell and VPS13A binding protein)
- CLCNKB (chloride voltage-gated channel Kb)
- COL4A6 (collagen type IV alpha 6 chain)
- PLXNB1 (plexin B1)
- PLSCR2 (phospholipid scramblase 2)
- SRC (SRC proto-oncogene, non-receptor tyrosine kinase)
- MT1G (metallothionein 1G)
- SNAPC3 (small nuclear RNA activating complex polypeptide 3)
- NPM1 (nucleophosmin 1)
- COCH (cochlin)
- AOX1 (aldehyde oxidase 1)
- MPZL1 (myelin protein zero like 1)
- ANP32E (acidic nuclear phosphoprotein 32 family member E)
- SNCA (synuclein alpha)
- MACF1 (microtubule actin crosslinking factor 1)
- MTMR7 (myotubularin related protein 7)
- EDA2R (ectodysplasin A2 receptor)
- PDGFRL (platelet derived growth factor receptor like)
- PLA2G2E (phospholipase A2 group IIE)
- DPF2 (double PHD fingers 2)
- MPC2 (mitochondrial pyruvate carrier 2)
- RBM15B (RNA binding motif protein 15B)
- SLC35E2A (solute carrier family 35 member E2A (pseudogene))
- SMC1A (structural maintenance of chromosomes 1A)
- CLTB (clathrin light chain B)
- POLR3F (RNA polymerase III subunit F)
- PTPN21 (protein tyrosine phosphatase non-receptor type 21)
- CTRB2 (chymotrypsinogen B2)
- NBR1 (NBR1 autophagy cargo receptor)
- NFE2L1 (NFE2 like bZIP transcription factor 1)

Down-regulated or lower (96):
- AAK1 (AP2 associated kinase 1)
- ADAM3A (ADAM metallopeptidase domain 3A (pseudogene))
- ADI1 (acireductone dioxygenase 1)
- ALDOA (aldolase, fructose-bisphosphate A)
- AMACR (alpha-methylacyl-CoA racemase)
- AMPD1 (adenosine monophosphate deaminase 1)
- AMPD2 (adenosine monophosphate deaminase 2)
- ANXA3 (annexin A3)
- APMAP (adipocyte plasma membrane associated protein)
- APPBP2 (amyloid beta precursor protein binding protein 2)
- ARHGAP25 (Rho GTPase activating protein 25)
- ARHGAP28 (Rho GTPase activating protein 28)
- ARL6IP1 (ARL6 interacting reticulophagy regulator 1)
- ASIC2 (acid sensing ion channel subunit 2)
- ATP2A3 (ATPase sarcoplasmic/endoplasmic reticulum Ca2+ transporting 3)
- ATP2B3 (ATPase plasma membrane Ca2+ transporting 3)
- ATP6V1D (ATPase H+ transporting V1 subunit D)
- BCL7A (BAF chromatin remodeling complex subunit BCL7A)
- BHLHE40 (basic helix-loop-helix family member e40)
- BLCAP (BLCAP apoptosis inducing factor)
- BMP1 (bone morphogenetic protein 1)
- BNIP3L (BCL2 interacting protein 3 like)
- CA12 (carbonic anhydrase 12)
- CA7 (carbonic anhydrase 7)
- CACNA1A (calcium voltage-gated channel subunit alpha1 A)
- CACNA1I (calcium voltage-gated channel subunit alpha1 I)
- CACNB1 (calcium voltage-gated channel auxiliary subunit beta 1)
- CALCRL (calcitonin receptor like receptor)
- CALM3 (calmodulin 3)
- CALML5 (calmodulin like 5)
- CASP3 (caspase 3)
- CASP7 (caspase 7)
- CBLB (Cbl proto-oncogene B)
- CCN2 (cellular communication network factor 2)
- CD27 (CD27 molecule)
- CDC14B (cell division cycle 14B)
- CDC25A (cell division cycle 25A)
- CDKN2D (cyclin dependent kinase inhibitor 2D)
- CHD7 (chromodomain helicase DNA binding protein 7)
- CHI3L1 (chitinase 3 like 1)
- CHMP6 (charged multivesicular body protein 6)
- CLEC1B (C-type lectin domain family 1 member B)
- CLN3 (CLN3 lysosomal/endosomal transmembrane protein, battenin)
- CLSTN1 (calsyntenin 1)
- CNPY2 (canopy FGF signaling regulator 2)
- COL10A1 (collagen type X alpha 1 chain)
- CSPG5 (chondroitin sulfate proteoglycan 5)
- CYTL1 (cytokine like 1)
- DENND4C (DENN domain containing 4C)
- DHRS9 (dehydrogenase/reductase 9)
- DLGAP1 (DLG associated protein 1)
- DYNC2LI1 (dynein cytoplasmic 2 light intermediate chain 1)
- EEA1 (early endosome antigen 1)
- EED (embryonic ectoderm development)
- FAH (fumarylacetoacetate hydrolase)
- FAM149B1 (family with sequence similarity 149 member B1)
- FBXO9 (F-box protein 9)
- FDPS (farnesyl diphosphate synthase)
- FKBP14 (FKBP prolyl isomerase 14)
- FOLH1 (folate hydrolase 1)
- FOS (Fos proto-oncogene, AP-1 transcription factor subunit)
- FXR1 (FMR1 autosomal homolog 1)
- GAPDH (glyceraldehyde-3-phosphate dehydrogenase)
- GFRA2 (GDNF family receptor alpha 2)
- GID8 (GID complex subunit 8 homolog)
- GNAS (GNAS complex locus)
- GORASP2 (golgi reassembly stacking protein 2)
- GTF2H4 (general transcription factor IIH subunit 4)
- HFE (homeostatic iron regulator)
- HGFAC (HGF activator)
- HNRNPL (heterogeneous nuclear ribonucleoprotein L)
- KIFBP (kinesin family binding protein)
- LINC00574 (long independently transcribed non-coding RNA 574)
- LSR (lipolysis stimulated lipoprotein receptor)
- MICALL1 (MICAL like 1)
- MTFR1 (mitochondrial fission regulator 1)
- NAXD (NAD(P)HX dehydratase)
- NOP14-AS1 (NOP14 antisense RNA 1)
- NTRK2 (neurotrophic receptor tyrosine kinase 2)
- PIN1 (peptidylprolyl cis/trans isomerase, NIMA-interacting 1)
- PIP4K2B (phosphatidylinositol-5-phosphate 4-kinase type 2 beta)
- PUF60 (poly(U) binding splicing factor 60)
- RAI14 (retinoic acid induced 14)
- RALA (RAS like proto-oncogene A)
- RETREG2 (reticulophagy regulator family member 2)
- RPL39L (ribosomal protein L39 like)
- RTL10 (retrotransposon Gag like 10)
- RXYLT1 (ribitol xylosyltransferase 1)
- SCAND1 (SCAN domain containing 1)
- SENP6 (SUMO specific peptidase 6)
- SLC25A16 (solute carrier family 25 member 16)
- STAT5B (signal transducer and activator of transcription 5B)
- TGFBR2 (transforming growth factor beta receptor 2)
- TJP1 (tight junction protein 1)
- ZNF821 (zinc finger protein 821)
- ZNF862 (zinc finger protein 862)
